# BX-795

Organism: Homo sapiens
Source: Enrichr library LINCS L1000 Chem Pert Consensus Sigs
Set type: genes differentially expressed after treatment with a drug or compound
Resource: https://maayanlab.cloud/sigcom-lincs/#/Download

Up-regulated or higher (247):
KRT17, SOCS2, PLAUR, CCR7, KRT7, POLR2I, WFDC2, NFIL3, ISG20, CDKN1A, NFKBIA, PLAT, BIRC3, SOCS1, AQP3, XBP1, STAP2, PTGDS, GPX4, ENO2, GDF15, GGT1, CXADR, CCL19, AQP1,
PDE4B, ARPP19, ALOX5AP, IL1A, TNFSF10, DUSP4, BHLHE40, DYNLT1, ABCG1, TNFAIP8, COBL, SIK1, TM4SF1, PEBP1, LAMC2, CLU, CYP1B1, TSKU, TAPBP, SEL1L3, RAB9A, ELF3, TOB1, IGFBP4, GRIA2,
IL6, CCL22, KYNU, SERPINI1, FASTKD5, EYA2, BCL2A1, CX3CL1, ADD3, ADO, VEGFA, PDGFA, SOD2, LRP10, TFF3, RARRES1, IFNGR1, GNG11, SATB2, PITPNC1, ALDH2, PTGES, PGAM1, SCPEP1, ID1,
FTH1, ARHGEF3, TNFAIP6, SLC4A4, VGLL4, SEC14L2, RCN1, STEAP1, TSC22D3, C3, SESN1, MMP7, CAPG, CDK2AP2, TSPAN1, FYN, ESR1, BCL3, CD9, TNFRSF9, DNAJB9, MMD, TFF1, RHOF, B4GAT1,
NPDC1, DNAJC12, PTX3, TNFRSF10B, CYP24A1, ACKR3, TICAM1, RIPK2, RELA, HBEGF, ITGAV, BTG3, LIF, SAT1, RASSF2, C1S, SOX9, SS18L2, A2M, ICAM1, SLC44A4, LY75, RELB, GPR137B, TNFRSF1B,
FEZ1, PTGS2, CLCA4, ZC3H12A, STC1, FABP4, SOX4, MXI1, CCL5, NINJ1, ZNF267, TRAF1, CXCL8, PDK4, FBP1, CXCL10, SRGN, ZMAT3, DEFB1, IL15RA, CXCL6, SYNGR2, RPS27L, ADIRF, RAI14,
TMEM59, GPC4, NNMT, AREG, CST3, SEMA4C, PRSS21, DDB2, TNFAIP2, RAP2C, TFPI2, TCIM, CXCL14, CCL20, SDC4, SLC39A8, PIK3R1, LTF, CST7, DDIT4, IL27RA, ACSF2, RIT1, EFNA1, FAM162A,
CKB, LTB, DYNLT3, TM2D3, TSC22D1, HEY1, JAG1, QPCT, SELENBP1, IER3, SLC39A14, MARCKS, TNFAIP3, SAMSN1, MS4A12, CXCL13, ATP6AP1, NAMPT, CXCL1, DAXX, IL32, TNIP1, FUCA1, CXCL3, CREM,
LGALS3BP, BMP2, TAP1, TRIM38, CD52, LARP6, ASB13, CPB1, MXRA5, NR4A2, GPR183, LAMP3, FAS, NTRK2, RGCC, SORBS2, B4GALT5, SLC67A1, CSTA, ARHGEF2, C1R, CXCL5, PDZK1IP1, KLF9, ABL1,
TGM2, PDE4D, CTSS, ADAM8, IL4R, RUNX3, OLFM1, VCAM1, AKR1C3, EPHX1, CA12, GSTP1, CXCL2, CD74, BASP1, SLC39A6, MMP9, SCNN1A, CFB, ARL6IP5, HAS1, CRIP1

Down-regulated or lower (241):
ABHD3, ACTA1, ACTB, ACTC1, ADGRG6, ADM, ADRB2, AEBP1, AMIGO2, AMOTL2, ANKRD10, ANKS1A, ANP32E, ARGLU1, ARID5B, ASPM, ATAD2, ATP10D, ATP8B1, AURKB, BAG3, BARD1, BIRC5, BLNK, BRCA1,
BUB1, C7, CAP2, CASP2, CAV1, CAV2, CCNB1, CCNB2, CCT5, CDC20, CDC7, CDCA3, CDCA8, CDKN3, CENPE, CENPF, CENPT, CENPU, CEP55, CHORDC1, CILP, CITED2, CKS2, CNTRL, COBLL1,
COL1A2, COL2A1, COL6A3, CREB1, CREB3L2, CTNNAL1, CUL1, DAPK1, DDX39A, DENND1B, DHRS2, DHX29, DKK1, DKK3, DLC1, DLGAP5, DLK1, DNAJA1, DNAJB1, DUSP1, DUSP3, EGR1, EIF5A, EXT1, EZH2,
FAM111A, FGF13, FILIP1L, FOS, FOXD1, FRY, FST, GADD45B, GATM, GINS1, GINS2, GLS, GTSE1, HELLS, HMGB2, HMGCS1, HMGN2, HMMR, HNRNPA2B1, HNRNPA3, HNRNPH1, HNRNPH3, HNRNPM, HOXC6, HPGD,
HSP90AA1, HSPA1A, HSPA2, HSPA6, HSPA8, HSPH1, IDH2, IFI16, ITGA4, ITGA6, JUN, KDELR3, KDM5D, KIF11, KIF14, KIF15, KIF18B, KIF20A, KLHL41, KPNA2, LACTB2, LAMP5, LBR, LEF1, LPIN1,
MAD2L1, MAGED1, MBNL1, MBNL2, MCM10, MCM2, MCM3, MCM4, MCM5, MCM6, MCM7, MELK, MKI67, MN1, MOK, MTREX, MTUS1, MYBL1, MYBPC2, MYL1, MYL2, NAA16, NCAPG, NDC80, NEDD4,
NEFM, NEK2, NEK7, NFATC3, NPM1, NPTX2, NR2F2, NUSAP1, OIP5, ORC3, PBK, PCLAF, PDE4DIP, PEG3, PHIP, PHTF2, PIMREG, PKIA, PLK2, PMM2, POLE2, PPL, PPP1R12A, PPP1R15A, PPWD1,
PRC1, PRKAG2, PROM1, PRR11, PSG5, PSG6, PSMD11, PSMG1, PXDN, RAB3B, RAB8A, RACGAP1, RANBP1, RASA1, RBM26, RBM3, RCAN2, REEP1, REV3L, RGS4, RHOBTB3, RRM2, RYR1, SAMD4A, SEMA3C,
SERPINB2, SGCD, SKP2, SLC24A3, SLC38A1, SLC38A2, SLIT2, SLN, SMC4, SMTN, SPDL1, SRSF7, STIP1, STMN1, TACC3, TAGLN, TFAP2C, TIA1, TLE4, TMSB15A, TNNI2, TRA2A, TRA2B, TRAM2, TRMT13,
TRMT5, TSC22D2, TSPYL5, TTK, TTN, TUBGCP3, TUFT1, UBE2S, UGDH, UPF2, USP13, VCL, VRK1, YKT6, ZWILCH, ZWINT
